Set: BF-57-II91_0.01uM
Species: Homo sapiens
Database: Harmonizome dataset NIBR DRUG-seq U2OS MoA Box Gene Expression Profiles
Description: Dose=0.01uM, (E)-3-[4-(3,5-Diisopropyl-2-propoxy-phenyl)-benzo[b]thiophen-2-yl]-but-2-enoic acid, Retinoid RXRalpha Antagonists targeting RXRA (Novartis, 10137940)
Link: https://pubchem.ncbi.nlm.nih.gov/compound/10137940
Set type: drug perturbation
Association: gene-drug perturbation associations by differential expression of gene following drug perturbation
Measurement: gene expression by RNA-seq

Increased expression (4):
TMEM258 PPDPF ATP5MF RPL19
